# CRCGN014_HEPG2_24H:D04

Organism: Homo sapiens
Source: Harmonizome dataset Carcinogenome Chemical Perturbation Carcinogenicity Signatures
Set type: small molecule perturbation
Association: gene-small molecule perturbation associations by differential expression of gene following small molecule perturbation
Measurement: gene expression by L1000 assay

tretinoin 40.2 um perturbation at 24 h in HEPG2 (Carcinogenome)

Increased expression (42):
- ABCC5 (ATP binding cassette subfamily C member 5)
- HOXA5 (homeobox A5)
- GFOD1 (Gfo/Idh/MocA-like oxidoreductase domain containing 1)
- CXCL2 (C-X-C motif chemokine ligand 2)
- DDIT4 (DNA damage inducible transcript 4)
- CEBPA (CCAAT enhancer binding protein alpha)
- CHMP6 (charged multivesicular body protein 6)
- LCN2 (lipocalin 2)
- UBQLN2 (ubiquilin 2)
- GSTZ1 (glutathione S-transferase zeta 1)
- E2F2 (E2F transcription factor 2)
- CASP2 (caspase 2)
- HERC6 (HECT and RLD domain containing E3 ubiquitin protein ligase family member 6)
- PHKA1 (phosphorylase kinase regulatory subunit alpha 1)
- TRIB3 (tribbles pseudokinase 3)
- MSRA (methionine sulfoxide reductase A)
- AMDHD2 (amidohydrolase domain containing 2)
- EIF4EBP1 (eukaryotic translation initiation factor 4E binding protein 1)
- TATDN2 (TatD DNase domain containing 2)
- MTHFD2 (methylenetetrahydrofolate dehydrogenase (NADP+ dependent) 2, methenyltetrahydrofolate cyclohydrolase)
- MICALL1 (MICAL like 1)
- STK10 (serine/threonine kinase 10)
- NFKBIA (NFKB inhibitor alpha)
- MAP7 (microtubule associated protein 7)
- ABCB6 (ATP binding cassette subfamily B member 6 (LAN blood group))
- PEX11A (peroxisomal biogenesis factor 11 alpha)
- NR1H2 (nuclear receptor subfamily 1 group H member 2)
- ECH1 (enoyl-CoA hydratase 1)
- PDLIM1 (PDZ and LIM domain 1)
- PARP2 (poly(ADP-ribose) polymerase 2)
- SQOR (sulfide quinone oxidoreductase)
- ANO1 (anoctamin 1)
- ABHD4 (abhydrolase domain containing 4, N-acyl phospholipase B)
- MEST (mesoderm specific transcript)
- PCK2 (phosphoenolpyruvate carboxykinase 2, mitochondrial)
- HEBP1 (heme binding protein 1)
- MCUR1 (mitochondrial calcium uniporter regulator 1)
- HLA-DRA (major histocompatibility complex, class II, DR alpha)
- SHMT1 (serine hydroxymethyltransferase 1)
- GFI1B (growth factor independent 1B transcriptional repressor)
- PHGDH (phosphoglycerate dehydrogenase)
- TGM1 (transglutaminase 1)

Decreased expression (38):
IARS2 TARBP1 MAPK13 ZNF586 DUSP6 USP6NL EDEM1 TLR4 HIF1A CDC25B VAT1 THAP11 TNFRSF21 PLS1 EDN1 PSMB10 SNX11 LYPLA1 PKIG KBTBD2 S100A4 GNA11 MVP CTNND1 FOS
EPB41L2 FASTKD5 IER3 RPS4Y1 TNIP1 GLRX ZNF223 DPYD MTFR1 ZNF574 EGF MT-ND5 FAT1
